Gene set: KM-00927
Species: Homo sapiens
Database: Enrichr library LINCS L1000 Chem Pert Consensus Sigs
Set type: genes differentially expressed after treatment with a drug or compound
Resource: https://maayanlab.cloud/sigcom-lincs/#/Download

Up-regulated or higher (246):
AAMDC, ACAA1, ACOT7, ACTG2, ADA, ADARB1, ADGRF5, ADRB2, AGT, AKAP12, AKR1B1, ALDOC, ALOX5, AMDHD2, ARHGAP29, ARHGEF18, ASB6, ATF3, ATG101, ATG2A, ATP5IF1, ATP6V1D, ATP6V1E1, BAMBI, BBOX1,
BCL11B, BLVRA, BUD31, C7, CACNA2D2, CALCOCO2, CCDC28A, CCND3, CCNE1, CD55, CDKN1A, CETN2, CGA, CGRRF1, CHCHD7, CHI3L2, CHMP5, CHST12, CITED2, CLIC3, CORO1A, CSRP1, CTSA, CYB5A, CYB5R1,
CYFIP2, DCTN3, DES, DHRS2, DIABLO, DLX2, DMXL2, DNAJB1, DPM1, DUSP10, DUSP14, DUSP5, EAF2, EDNRB, EIF2B2, EIF5A, ENAH, EZR, FAM117A, FBLN5, FDFT1, FN1, FOS, FOSB, FOXO4,
FUCA1, GADD45B, GATM, GCDH, GLRX, GM2A, GMCL1, GNAI2, GOLGA7, GOT1, GPD1L, GPN3, GRHPR, HDAC1, HECA, HERC5, HIBCH, HMGCS1, HOPX, HOXD1, HPCAL1, HSPA1A, ID2, IDI1, IER3,
IER5, IFI27, IFI30, IFI44L, IFI6, IFIT1, IFT57, IK, IL11RA, IL32, IRF7, ISG15, ITM2A, ITM2C, JMJD6, JPT1, JUNB, KCTD12, KCTD5, KIF5C, KLF2, KRT7, LGALS1, LGMN, LIMA1,
LIMCH1, LIPA, LPIN1, MAGEB2, MAN2B1, MAOB, MCOLN1, MDH1, MLF1, MNAT1, MPC1, MRPL40, MSMO1, MTMR14, MTRR, MTUS1, MXRA7, NCALD, NDRG3, NECAP2, NEU1, NFIL3, NME7, NOSIP, NPC1,
NPRL2, NQO2, ORMDL2, OSER1, PBXIP1, PCMT1, PCNA, PCYOX1L, PDE4B, PDE6D, PDLIM3, PEG10, PEX3, PGF, PHKG2, PIN1, PLA2G15, PLN, PNMA2, PNP, POLB, POLG2, POP5, PPP1R15A, PRDX2,
PRKCZ, PRPF4, PSMD13, PSMD2, PTGDS, PTGER4, RAB11FIP1, RAB29, RAD9A, RAP1GAP, RBKS, REEP1, RGS2, RHOB, RMC1, RND1, RNF114, ROGDI, RPA3, RPS6KA1, RTN2, RUVBL2, SCPEP1, SEPHS2, SERPINB9,
SF3B5, SGCE, SGK1, SLC24A3, SLC25A4, SMARCD3, SMTN, SMYD3, SNRNP25, SOX4, SPARC, SPINK2, SRGN, ST3GAL5, STAT1, STK17A, STUB1, STXBP1, SUCLG1, TAX1BP1, TIGAR, TIPARP, TKTL1, TLE4, TNFSF10,
TPM2, TPST1, TRAK2, TRAPPC3, TRAPPC4, TSLIG3A, TSPAN7, TUBA4A, TUBB2A, TUFT1, UBE2N, UCHL3, UCP2, UFD1, VAMP1, VNN1, WASF1, WDR47, WFS1, YPEL5, ZFP36

Down-regulated or lower (248):
ADH1C, ADI1, ADNP, ADORA2B, AGR2, AK4, AKAP8, AKR1C2, ALCAM, ALDH3A1, ALDH3A2, ALDH5A1, AMMECR1, ANGPTL2, ANKRD10, ANO1, ANP32B, AQP9, ARMCX5, ARPP19, ATF1, ATF5, ATP9A, AUTS2, BASP1,
BEX1, C1R, CA12, CAMK2N1, CAMKK2, CASD1, CBFB, CCNA2, CCND1, CD99, CDK2AP1, CERS2, CES1, CHD1L, CLIC1, CLIC2, CNPY3, COL18A1, COL4A6, COL6A1, COL6A2, COMT, CREBBP, CST1, CST3,
CTCF, CTDSP1, CYP1B1, DCLK1, DCTD, DEFB1, DEK, DHRS7, DKK1, DLG5, DUSP3, ECPAS, EHF, EIF2S3, ELF1, EMP3, ENC1, EPCAM, ESR1, EXPH5, FCGRT, FKBP10, FKBP11, FOSL1, FST,
FXYD3, GABPB1, GABRP, GALNT12, GAS2, GASK1B, GBE1, GLUD1, GPM6B, GPX2, GREB1, GRIA2, GSAP, GSTO1, HDDC2, HDGF, HGD, HGSNAT, HMGA2, HNRNPAB, HOXA10, HOXB2, HOXB7, HSD11B2, IDO1,
IFITM3, IL1R1, IRAK1, ITGB5, JADE2, KAT6B, KEAP1, KRT13, KRT14, KRT19, KRT5, KRT6A, LAMC1, LARP1, LASP1, LCN2, LEPROT, LMNB1, LMNB2, LOXL1, LPGAT1, LRP10, MAP4K4, MAP4K5, MAPK6,
MCCC2, MCTP1, MDK, MEIS2, MGAT4B, MLLT11, MLPH, MSRA, MUC5B, MXRA5, MYC, MYO5C, MZT2A, NBN, NCOR2, NEK3, NETO2, NFKB1, NID1, NMI, NPY1R, NRIP1, NRP1, NSMAF, NUP62,
OBSL1, P2RX4, P4HTM, PBLD, PCBD1, PDGFA, PDGFC, PDIA3, PDZD8, PGM1, PHF2, PIR, PLBD1, PLK1, PLOD2, PLPP3, PLXNB1, PMF1, POGK, PON2, PPIB, PRDX4, PRPS2, PSD3, PSMB8,
PTBP1, PTGIS, PTPN9, PTX3, RAB13, RAB25, RAD23B, RBMX, RCN1, RIN2, RIPK2, RPL10, SDC2, SEL1L3, SEMA3C, SENP6, SEPHS1, SERPINH1, SFPQ, SIAH2, SINHCAF, SLC16A1, SLC25A6, SLC2A10, SLC39A8,
SLC5A6, SLC7A1, SLC7A11, SLCO4A1, SMAD3, SORBS3, SPAG7, SPDEF, SPON2, SPR, SPRY2, ST14, ST7, STAG1, STAT6, STC2, STEAP1, STEAP3, TBC1D9, TBL1X, TFF1, THBS4, TLK1, TMPRSS4, TNPO1,
TNS3, TP53, TP53I3, TPBG, TPM4, TSKU, TSPAN8, UBE2E3, UFC1, UGDH, USP22, USP7, VBP1, VEGFA, VGLL4, WSB2, XBP1, ZBED1, ZBTB38, ZFP36L1, ZFP36L2, ZHX2, ZNF532
